Infigratinib_NCI-H661
Homo sapiens, Harmonizome dataset Tahoe Therapeutics Tahoe 100M Perturbation Atlas

Infigratinib perturbation in NCI-H661 cell line (Tahoe Therapeutics)

Set type: drug perturbation
Association: gene-drug perturbation associations by differential expression of gene following drug perturbation
Measurement: gene expression by RNA-seq

Increased expression (100):
- PABPC1 (poly(A) binding protein cytoplasmic 1)
- HDAC9 (histone deacetylase 9)
- ZNF292 (zinc finger protein 292)
- POTEF (POTE ankyrin domain family member F)
- TSC22D2 (TSC22 domain family member 2)
- SLC2A3 (solute carrier family 2 member 3)
- TPM3 (tropomyosin 3)
- ANKRD33B (ankyrin repeat domain 33B)
- SEMA3C (semaphorin 3C)
- RPL23 (ribosomal protein L23)
- NPM1 (nucleophosmin 1)
- CANX (calnexin)
- KMT2E (lysine methyltransferase 2E (inactive))
- CCT5 (chaperonin containing TCP1 subunit 5)
- RAPGEF2 (Rap guanine nucleotide exchange factor 2)
- DNAJC5 (DnaJ heat shock protein family (Hsp40) member C5)
- EIF4G2 (eukaryotic translation initiation factor 4 gamma 2)
- MATR3 (matrin 3)
- LDHA (lactate dehydrogenase A)
- GLS2 (glutaminase 2)
- HNRNPM (heterogeneous nuclear ribonucleoprotein M)
- APP (amyloid beta precursor protein)
- PDIA6 (protein disulfide isomerase family A member 6)
- PTBP2 (polypyrimidine tract binding protein 2)
- TRA2A (transformer 2 alpha homolog)
- PSMA7 (proteasome 20S subunit alpha 7)
- RPL12 (ribosomal protein L12)
- POLR2B (RNA polymerase II subunit B)
- MRTFA (myocardin related transcription factor A)
- RHEB (Ras homolog, mTORC1 binding)
- UBAP2 (ubiquitin associated protein 2)
- EIF5B (eukaryotic translation initiation factor 5B)
- ADAM9 (ADAM metallopeptidase domain 9)
- EPB41L2 (erythrocyte membrane protein band 4.1 like 2)
- USP9X (ubiquitin specific peptidase 9 X-linked)
- ATP5F1B (ATP synthase F1 subunit beta)
- TSPAN12 (tetraspanin 12)
- TMSB4X (thymosin beta 4 X-linked)
- RPL3 (ribosomal protein L3)
- NAMPT (nicotinamide phosphoribosyltransferase)
- HNRNPC (heterogeneous nuclear ribonucleoprotein C)
- SUPT16H (SPT16 homolog, facilitates chromatin remodeling subunit)
- RPS4X (ribosomal protein S4 X-linked)
- OSBPL9 (oxysterol binding protein like 9)
- FXR1 (FMR1 autosomal homolog 1)
- TAF1D (TATA-box binding protein associated factor, RNA polymerase I subunit D)
- SRSF3 (serine and arginine rich splicing factor 3)
- YAP1 (Yes1 associated transcriptional regulator)
- RYBP (RING1 and YY1 binding protein)
- CALU (calumenin)
- SCAF8 (SR-related CTD associated factor 8)
- XPO1 (exportin 1)
- STAT3 (signal transducer and activator of transcription 3)
- YBX1 (Y-box binding protein 1)
- NEK7 (NIMA related kinase 7)
- ATP2A2 (ATPase sarcoplasmic/endoplasmic reticulum Ca2+ transporting 2)
- PPP4R2 (protein phosphatase 4 regulatory subunit 2)
- ANXA5 (annexin A5)
- HNRNPA1 (heterogeneous nuclear ribonucleoprotein A1)
- HNRNPU (heterogeneous nuclear ribonucleoprotein U)
- QKI (QKI, KH domain containing RNA binding)
- MEMO1 (mediator of cell motility 1)
- PTMS (parathymosin)
- EIF3A (eukaryotic translation initiation factor 3 subunit A)
- PIK3CA (phosphatidylinositol-4,5-bisphosphate 3-kinase catalytic subunit alpha)
- CALM1 (calmodulin 1)
- PCDH18 (protocadherin 18)
- ARRDC3 (arrestin domain containing 3)
- CTNNA1 (catenin alpha 1)
- RPS18 (ribosomal protein S18)
- CAP1 (cyclase associated actin cytoskeleton regulatory protein 1)
- NFAT5 (nuclear factor of activated T cells 5)
- SLC3A2 (solute carrier family 3 member 2)
- GMDS (GDP-mannose 4,6-dehydratase)
- YES1 (YES proto-oncogene 1, Src family tyrosine kinase)
- EIF4G1 (eukaryotic translation initiation factor 4 gamma 1)
- PCBP2 (poly(rC) binding protein 2)
- POLR2A (RNA polymerase II subunit A)
- PDLIM5 (PDZ and LIM domain 5)
- SFPQ (splicing factor proline and glutamine rich)
- RPS26 (ribosomal protein S26)
- DNAJC3 (DnaJ heat shock protein family (Hsp40) member C3)
- DSTN (destrin, actin depolymerizing factor)
- BCLAF1 (BCL2 associated transcription factor 1)
- BAZ1A (bromodomain adjacent to zinc finger domain 1A)
- RAB8B (RAB8B, member RAS oncogene family)
- CEBPZ (CCAAT enhancer binding protein zeta)
- ITGB1 (integrin subunit beta 1)
- RPLP0 (ribosomal protein lateral stalk subunit P0)
- MKLN1 (muskelin 1)
- RAD23B (RAD23 nucleotide excision repair protein B)
- TNPO1 (transportin 1)
- LARP1B (La ribonucleoprotein 1B)
- ID2 (inhibitor of DNA binding 2)
- MYL6 (myosin light chain 6)
- APMAP (adipocyte plasma membrane associated protein)
- HNRNPH3 (heterogeneous nuclear ribonucleoprotein H3)
- GOLIM4 (golgi integral membrane protein 4)
- CD55 (CD55 molecule (Cromer blood group))
- LGMN (legumain)

Decreased expression (100):
HSP90AA1 COL11A1 IMMP2L ERBB4 CTNNA2 CADM2 HSPD1 HSPA1A CDH10 PCLO CTNNA3 HCN1 GPC3 PCDH9 HSPH1 ADGRL2 ADGRV1 RBMS3 CDH6 TENM3 ITGAV LRRC4C HSP90AB1 VIM BACH2
NRG1 NCAM2 HS3ST5 TOP2A PLPP1 SLIT2 PRKD1 COL3A1 PRELID2 DNAJB1 SHROOM3 TPT1 ADGRL3 PARD3B RAD51B MEIS2 KCTD16 HS6ST2 MAP4 TMTC2 CENPF PHIP ARID2 ZFAND3 LYST
DNAJA1 UACA DMD CSMD3 H1-0 CDH19 DENND5B HSPE1 SLC5A3 ROBO1 BMPR2 ARHGAP24 MYO10 HSPA1B TXNRD1 LAMC1 EMP1 SOX2 HIBCH PTGES3 MKI67 FAM171B N4BP2L2 HMCN1 CACYBP
NCOA2 MARCKS PRR16 ARHGAP15 ISG15 JMJD1C NFKBIA HSPA5 FRY ZBTB35 WASF2 THOC2 ARL6IP1 DNAH14 NFIA MTHFD1L METAP2 NHSL1 RAI1 ASPM ENAH DOCK5 TNRC6B AP3B1 TRIO
